Gene list: MAP2K1 knockdown 96h MCF7
Species: Homo sapiens
Database: Enrichr library L1000 Kinase and GPCR Perturbations
Set type: genes differentially expressed after knockdown, knockout, mutation or overexpression of the named gene
Resource: https://clue.io/

Up-regulated or higher (300):
TEX41, AFF2, CST8, NKX3-2, RPS14, KLHL1, AXIN1, C22orf31, SYT12, ZPR1P1, TULP1, ELL, PKDREJ, CDADC1, PSG11, PMFBP1, PRAMEF12, TRGV5, PVT1, TRIM10, PPIL6, MYH14, FBXW10B, HFE, RPL7,
WRN, PDX1, PLSCR2, IQCK, SLC19A4P, HPS1, LINC00474, ADRB3, ADAM30, KLHL35, TFAP4, MMP11, GRPR, CNTN5, GABRB2, ADCYAP1R1, EMX1, CCDC30, GPR50, FBXO24, MLLT10, RPL13A, GRIK5, USB1, TIAL1,
OPRD1, ARHGEF38, HDAC6, TACR1, SSX5, AANAT, HMGB1, HLA-DOA, QTMAN, DOCK1, GCKR, CASP9, SCN10A, KIR2DL1, FAM153A, INE1, ADARB2, ADGRG3, LOC100131510, PROP1, LARS2, TRIM48, CSHL1, GSK3A, OR2F1,
SLC4A5, LINC02249, LPAL2, SMIM2, LRRC40, TULP2, GABRR2, DLGAP2, SSX7, SLC5A7, WNT6, TEC, H1-1, FLJ20712, MAML3, NPVF, NFATC4, PSG1, SEMA3G, AGRP, FOXJ1, ZNF287, FGF8, EFNA5, ANGPT4,
IL25, ZNF334, OR7A5, KRT85, IST1, PACC1, IL5RA, NCAPH2, EDA2R, ARAP3, ACTL7A, HPR, GRIA3, IL21, GBX1, PEF1, ODAD2, FN3K, TEX28, DIPK2B, HECW1, LLPH, PRKACG, PROZ, APEX2,
UBE2H, LOC100131532, MAT1A, ACTR5, TUBA1B, NSUN3, KCNMB2, PPP2R2B, PIK3R2, RCVRN, PAPPA2, PLPPR3, TBX6, HCRTR2, IBA57, SLCO1A2, KCNH4, RSPH6A, YY2, EMILIN2, CFAP74, KCNC2, NPY4R, RAB30, KRT8,
SPAM1, DCAF8, TNFSF14, IL12RB1, ZNF280B, ADAM18, MUSK, ARFGEF2, RAPGEF3, CEACAM3, TAS2R4, NDUFAF5, MYNN, CHRNA2, CDH9, TRPV5, ROBO4, EIF3I, MAPKAPK5-AS1, RPL12, MIP, PARP11, SGK1, GOLGA6A, ATXN8OS,
ZNF154, NDOR1, GCNT4, MUS81, LGALS9, UNC5C, NPHS1, MTMR8, CEACAM21, KCNJ9, OR7C1, TUB, WIZ, OR7E24, ADM2, ZNF787, KIAA0319, LGI2, SPATA6L, KLF17P1, RARB, PSMD9, ATP1B2, TBC1D29P, DDX31,
CEACAM4, SH3GL3, NTRK3, ASCL3, ETV3, PDE6B, ZCWPW1, DAB1, RRH, MYO3A, AGFG2, PRAMEF10, NOS1, MTHFR, TMEM209, LOC100507164, HIVEP3, RPS3A, KLHL28, KCNJ1, ZNF816, RUNX1, CYLC1, PDE6A, GGTLC2,
GTPBP10, BTN2A3P, ZNF451, LINC00652, C14ORF56, STAMBP, CROCC, AVPR2, PI3, TAF1, CNPY4, NCR2, PKD1L1-AS1, WNT2B, DTNB, WWC3, MOGAT2, CDKL5, NEURL1, GH2, NMUR1, DHX35, KHDRBS2, SLC22A14, COX6B1,
GPSM3, SPIN2A, TFDP3, CLUL1, CALML3, SENP5, MAGI1, GCDH, KCNA1, ADAM5, CNTN2, VDAC1, LOC100131825, CDKL2, RIMS2, EFR3B, JAK3, CDH8, APOL5, FLJ11292, SCAND2P, LAP3, EPB41L5, USP29, ART4,
SLC6A7, HRH2, SIGLEC6, POM121L2, CALM2, CHRM5, ASMT, DNAH2, DYRK1B, POLR2A, SSTR3, MAGEC2, CNOT9, LINC01558, ARHGEF2, VWA7, C1GALT1C1, RPS28, NOVA2, NUFIP1, SRGAP3, IL1RAPL1, ARMH3, KRT32, KCNA10

Down-regulated or lower (300):
LOC100287483, TBKBP1, FAM13C, NPTXR, ZNF134, HEXA-AS1, PTGDR, MYL3, SMG9, ANKS1B, SAFB, URB1, IFT122, TEDAR, SLC5A1, H2BC17, TRIP11, IDI2-AS1, GLI2, ANP32CP, MNAT1, LOC1720, IL36RN, EDA, HNRNPA3P1,
SMPD3, SPRED2, GNAT3, KRTAP9-9, GLRA3, SPO11, TLX1, PCYT2, KMT2A, ZNF234, COLQ, BCAN, MCM4, ACOXL, IGH, WDR76, AP3D1, DMC1, GAPDH, ZNF674, HERC4, RAVER2, RPS29, CHD5, XPNPEP1,
CLASP1, ALOX12B, NSUN7, GNL3LP1, H4C6, PARD6B, KCNK7, HNRNPH3, NEUROG3, AKIRIN2-AS1, SLC67A2, SNED1, MSH4, RBMY2FP, SUPT20H, HNRNPU, AVL9, TEX30, MLNR, USP22, ASCL2, S1PR2, USH2A, PCDHGA1, PPP1R3A,
ELOA2, RPS6, TAS2R9, DRD4, RNASEH2A, DCLRE1A, CHML, KRTAP4-7, ZNF471, SLC7A1, TRIO, OR12D2, SENP3, CYSLTR1, CBL, SPATA31F2P, NT5C, TIMM17B, CCDC144A, FHOD1, ZNF235, SLC9A7, KCNJ13, BMP8B, H4C2,
PCDHGC3, SNRNP200, EEF2, POU6F1, PWP2, PPIA, SMARCAL1, RECQL4, FABP2, PTTG2, KPNA2, EHMT2, MAK, BTC, ANKMY1, CACNA1C, SLC2A4, RUVBL2, PRND, MTHFS, TMF1, CABP5, CRYBB2P1, RPL11, PPP3CB,
STAM2, DOCK9, DNAI2, RBM25, DOCK10, ZNF696, COA1, MTNR1A, TAS2R7, KIAA0408, BTG4, H2AC15, MTUS2, RAB3GAP1, BMP8A, GNA11, GDNF, EIF3E, PRDM13, KLRD1, SCN11A, ZNF654, KCNAB3, DERL1, B3GALT5,
NMRK2, CREB3L1, RBM34, P2RY1, GAL3ST1, TONSL, LIMD1, KRT35, SOX30, MEF2D, ATF2, MCM3AP, DOP1B, FOXD3, FAM149B1, RPL34, DNPH1, OLAH, DNASE1, YME1L1, TFAM, SSR1, PCSK7, OR7A10, COL8A1,
ZNF3, UBQLN3, MCF2, SLC25A31, CLCA3P, HLCS, RRP1, APC2, CFAP46, FAM135A, RBM26, RNF24, ZNF355P, PCDHB17P, HAND1, SLC8A1, PPEF2, ZNF197, LAG3, TBX4, RIPPLY3, TEX12, MROH9, CSTF2, BMS1,
ANKRD36BP2, ANK1, FDPS, LRCH1, TRMT44, SLC15A1, LMO7, FZR1, SETD4, PREX2, UTP18, AGBL3, RPS16, CNGB1, FKRP, C1QL1, TIMM23, BRINP3, INVS, DGKE, PPARD, OR1E1, CACNA1S, DSN1, NAG18,
DKFZP434C153, ZNF324B, EXOC6B, SMURF1, PBRM1, LIME1, ACTG1, KRT83, PPFIA4, MAGEB3, ANTXR1, TOP3A, PCDH11Y, DRD3, SCCPDH, SH3BP2, IFNA8, KRT9, ADCY10, RPS6KA6, TRPC5, SLC25A21, LARP4B, VHL, MIS18A,
PF4V1, FKBP15, ZFTRAF1, ZNF250, STAMBPL1, KNL1, INSL5, WAPL, FPGS, CFAP43, S100A5, FNDC11, PPIEL, GP6, GET1, SLC4A1AP, H4C13, ADGB, SART1, OCM2, EWSR1, PWAR5, IFNA5, SLC2A11, SCN7A,
ZNF550, CHAF1B, SNX29P2, OR3A2, AP4E1, SIGLEC8, PAQR5, FBXO22, CDH20, CBLN1, WDR4, CDK13, PRRC2C, ITGB8, LOC100127886, MDN1, DHPS, CATSPERZ, UBE2A, SLC22A2, NRDE2, ITGB5, ARHGEF4, MNMIP1, HS3ST3B1
